Organism: Homo sapiens
Source: Enrichr library RNAseq Automatic GEO Signatures Human
Set type: genes differentially expressed between conditions of a GEO RNA-seq study

Up-regulated or higher (250):
ABCA1, ABCC5, ABCG1, ACADSB, AGO4, ALCAM, ALOX15B, AMOTL1, AMY2B, ANKRA2, ANKRD50, ARAP1, ARRDC3, ATOSA, ATOSB, ATP11C, ATP7B, ATP8A1, B4GALT6, BBC3, BCAS3, BDH2, BKGD, BLTP1, BRWD3,
C1orf115, CALCOCO1, CARMIL1, CASP4, CBLN2, CCDC170, CCPG1, CEP170, CEP250, CFAP69, CGNL1, CHD2, CHD6, CHST15, CLK1, CLK4, CLU, COL12A1, COLEC12, CRACR2B, CREBRF, CRYM, CSAD, CST4, CTC1,
CTSA, CTSF, CYB5R4, DCAF11, DENND11, DHX40, DSP, EGLN2, ENPP5, ERBB3, ERCC5, ERMARD, ESRRG, FAM171B, FAM184A, FAM241A, FAM47E, FBXL20, FBXO32, FMO5, FOXO3, FOXO4, FRS2, FXYD3, GABARAPL1,
GCA, GCC2, GLUL, GNS, GOLGA4, GOLGA8A, GOLGA8B, GOPC, GPAT3, GPC5, GPNMB, GRAMD1C, GRN, GSTM3, GTF2IP4, GTF2IRD2B, HBP1, HECA, HERPUD2, HIPK3, HMGCS2, HNRNPH2, HOXB13, HSD17B4, IL6ST,
ING4, INSYN1, IRF2, IRX2, KCNJ13, KHNYN, KIDINS220, KLF13, KLF8, KLHL24, LAMB2, LASP1NB, LGALS3, LGALS8, LRATD1, LRP1B, LTA4H, MAGED1, MAGED2, MAN1A1, MARCHF8, MATN2, MBTD1, MBTPS1, MECOM,
MERTK, MGA, MIB1, MIMS2, MRPL16, MRPS9, MTURN, MTUS1, MXI1, N4BP2L2, NBEA, NBR1, NCAM2, NDRG1, NEB, NHLRC3, NRCAM, NRP1, NUMA1, ORMDL3, PAPSS1, PARP8, PBX1, PBXIP1, PCMTD1,
PCMTD2, PDK2, PDPR, PDZRN3, PGM5, PGR, PIK3IP1, PINK1, PJA2, PLCG2, POTEF, PPM1K, PREX1, PSCA, PTCHD1, RAB17, RB1CC1, RBM20, RETREG3, REXO2, RMND1, RNPC3, RORC, RP11-1023L17.1, RPAP2,
RRAGB, RSRP1, RWDD2A, RYR3, SAR1B, SAT1, SCAMP1, SCGN, SCIN, SECISBP2L, SEL1L, SELENOP, SFTPA2, SLC2A10, SLC40A1, SLC7A2, SNRK, SNX33, SOCS2, SORBS1, SORBS2, SP100, SPEF2, SPIN3, SPOPL,
SPTLC1, SRPK2, STARD13, STC2, STON1, STXBP5L, SUPT4H1, SWT1, SYCP2, TCAF1, TCN1, TCP11L2, TGFBR1, THUMPD1, TLN1, TMEM50B, TMEM59, TNFSF10, TOP1MT, TP53INP1, TRAK1, TRIM13, TRIM2, TRPC6, TSC1,
TTN, TWIST1, TXNDC16, TXNIP, UBE2H, VPS41, VPS8, WDR45, XPR1, YPEL2, YPEL3, YPEL5, ZNF160, ZNF226, ZNF251, ZNF277, ZNF37BP, ZNF449, ZNF490, ZNF514, ZNF528, ZNF577, ZNF652, ZNF740, ZNF83

Down-regulated or lower (250):
DHCR24, MCM6, HMMR, DUSP4, XPOT, CCNE2, MKI67, APOBEC3B, CIP2A, RAD23B, ASF1B, CCNA2, CDCA7, NUSAP1, BRI3BP, TUBA1C, CLSPN, MYO19, HMGB2, NEK2, CDK2, SHCBP1, BRIP1, ORC6, ANLN,
GPSM2, TUBB, RACGAP1, KIF11, ESCO2, TUBG1, IQGAP3, MAD2L1, ECT2, CENPN, DHFR, CDV3, HMGCS1, SPDL1, DDX21, KIF15, TUBA1B, H3C3, SKA3, SASS6, KIF23, ARHGAP19, FBXO5, H3C2, CIT,
CDC25A, DTL, HELLS, PLK1, WDR76, NCAPG, H2BC18, TTF2, ZNF367, CDCA2, RAD51, GPD2, H1-5, MZT1, TPX2, CENPF, KIF4A, NCAPD3, UBE2C, CDCA5, POLE2, IFRD1, GINS1, SPAG1, INSIG1,
ZNF724, PBK, H2AC8, KIF18A, KIF20A, LBR, GGH, MCM4, MCM3, MCM5, SAPCD2, COPS3, PTTG1, CDC6, GAS2L3, BUB1, CENPH, CENPW, ZWINT, NUCKS1, H1-4, CEP55, NUP205, UHRF1, KNTC1,
SGO1, CENPE, H1-3, AHR, MCM7, KIF20B, PLK4, LDLR, CDCA8, TCF19, TUBB4B, DHTKD1, SMC4, SYPL1, RTKN2, ERCC6L, IDI1, H2BC6, TYMS, BRCA2, RRM2, H1-2, CENPA, CCND1, HSD17B12,
KIFC1, RFC4, H3C15, ACAT2, MCM10, MBNL1, KIF24, YARS1, POLA2, ASPM, NUF2, H2AC16, EXO1, CDC45, CDC25B, PCNA, SETD7, HNRNPR, ATAD2, XRCC2, GMNN, MELK, NEMP1, CKS2, FAM111B,
ATAD5, PRKDC, WDHD1, LRRC59, AMD1, MCM2, DBF4, EME1, CDC7, NCAPG2, RAD54B, SACK1D, TRA2B, GEN1, H3C14, H2BC17, ABCC3, CCT5, SGO2, FANCD2, CKS1B, PCLAF, POLQ, NCAPD2, DLGAP5,
DDIAS, H2AZ1, LRR1, MCM8, H2BC9, BLM, H2BC8, H2AC17, GTSE1, DIAPH3, CENPU, STIL, RFC2, RFC3, AURKA, BIRC5, KIF2C, RMI2, SRSF1, BARD1, H2AC4, LMNB1, TIMELESS, UBE2S, CCNB1,
TOP2A, POLA1, DEPDC1, NDC80, DUT, PRIM1, LDHA, TMPO, WEE1, RAD51AP1, KIF14, EFCAB14, TRIP13, AURKB, G2E3, BRCA1, DUSP6, SKA1, PRC1, CCNB2, GGCT, FEN1, HJURP, TM4SF1, CDK1,
RANBP1, SMC2, RRM1, NCAPH, ERBB2, CCNF, ARHGAP11A, CHEK1, CENPL, BZW1, TTK, KPNA2, ZGRF1, KNL1, SPAG5, H2BC11, DSCC1, KNSTRN, CKAP2L, FANCI, H2BC10, H2AC14, DESI2, BUB1B, PRR11

Gene set: Integrative Her2-Regulated Lincrnas Her2 GSE60182 1
Study: GSE60182
